CPC013 MCF7 24H-BRD-K28789065-10.0
Homo sapiens, Enrichr library LINCS L1000 Chem Pert

Set type: genes differentially expressed after treatment with a drug or compound
Resource: https://clue.io/

Up-regulated or higher (44):
ACTL7A ADD3 ADH5 AKR1C2 AMDHD2 ANKRD12 APOE ARHGAP19 ARHGAP22 ASCL1 ATP2B1 ATP6V1E1 BNC2 CAPG CASKIN2 CD81 CLN3 CTRB2 DERA DUSP22 EI24 ELP4 ENDOU EP300 ETV2
FRS2 FZD3 GNL3L HNRNPL IQGAP1 ITGA8 JPT2 KCND3 LOC100170939 MBNL2 METTL4 NALF2 NOC2L PROS1 RPAP1 SMC1A SNCA USP14 VIPAS39

Down-regulated or lower (35):
- ADAM5 (ADAM metallopeptidase domain 5 (pseudogene))
- AMD1 (adenosylmethionine decarboxylase 1)
- ANGPT2 (angiopoietin 2)
- ANKHD1 (ankyrin repeat and KH domain containing 1)
- ANKLE2 (ankyrin repeat and LEM domain containing 2)
- ARHGDIB (Rho GDP dissociation inhibitor beta)
- ARL1 (ARF like GTPase 1)
- ATP6V1D (ATPase H+ transporting V1 subunit D)
- BCKDHB (branched chain keto acid dehydrogenase E1 subunit beta)
- BEST2 (bestrophin 2)
- CDK10 (cyclin dependent kinase 10)
- CDKL5 (cyclin dependent kinase like 5)
- CEP57 (centrosomal protein 57)
- CPNE6 (copine 6)
- CPSF7 (cleavage and polyadenylation specific factor 7)
- CUL9 (cullin 9)
- FOLH1 (folate hydrolase 1)
- FOXJ3 (forkhead box J3)
- FXYD3 (FXYD domain containing ion transport regulator 3)
- GABRG2 (gamma-aminobutyric acid type A receptor subunit gamma2)
- GAS7 (growth arrest specific 7)
- GNB3 (G protein subunit beta 3)
- GNPDA1 (glucosamine-6-phosphate deaminase 1)
- GYG2 (glycogenin 2)
- KIFBP (kinesin family binding protein)
- LAGE3 (L antigen family member 3)
- NRIP3 (nuclear receptor interacting protein 3)
- PAFAH1B3 (platelet activating factor acetylhydrolase 1b catalytic subunit 3)
- POP4 (POP4 ribonuclease P/MRP subunit)
- PSME2 (proteasome activator subunit 2)
- PTPN21 (protein tyrosine phosphatase non-receptor type 21)
- STAT5B (signal transducer and activator of transcription 5B)
- TIMM17B (translocase of inner mitochondrial membrane 17B)
- TRIB3 (tribbles pseudokinase 3)
- TXNL4B (thioredoxin like 4B)
